# CRCGN016_MCF10A.WT.HP_24H:P09

Organism: Homo sapiens
Source: Harmonizome dataset Carcinogenome Chemical Perturbation Carcinogenicity Signatures
Set type: small molecule perturbation
Association: gene-small molecule perturbation associations by differential expression of gene following small molecule perturbation
Measurement: gene expression by L1000 assay

o-toluidine.hcl 11.03 um perturbation at 24 h in MCF10A.WT.HP (Carcinogenome)

Increased expression (15):
- CCL2 (C-C motif chemokine ligand 2)
- ANO10 (anoctamin 10)
- ADRB2 (adrenoceptor beta 2)
- ACAA1 (acetyl-CoA acyltransferase 1)
- MKNK1 (MAPK interacting serine/threonine kinase 1)
- PLEKHJ1 (pleckstrin homology domain containing J1)
- LGMN (legumain)
- AXIN1 (axin 1)
- IGFBP3 (insulin like growth factor binding protein 3)
- CILP (cartilage intermediate layer protein)
- CGRRF1 (cell growth regulator with ring finger domain 1)
- TIMM17B (translocase of inner mitochondrial membrane 17B)
- CDC73 (cell division cycle 73)
- ACAD8 (acyl-CoA dehydrogenase family member 8)
- MORC3 (MORC family CW-type zinc finger 3)

Decreased expression (9):
- DYNLT3 (dynein light chain Tctex-type 3)
- KRT14 (keratin 14)
- PPP2R5E (protein phosphatase 2 regulatory subunit B'epsilon)
- RBM34 (RNA binding motif protein 34)
- RBM15B (RNA binding motif protein 15B)
- TRAP1 (TNF receptor associated protein 1)
- TNIP1 (TNFAIP3 interacting protein 1)
- TLK2 (tousled like kinase 2)
- TOMM34 (translocase of outer mitochondrial membrane 34)
